Gene list: Rat entorhinal cortex 5 months vs 24 months GSE14505 aging:345
Species: Rattus norvegicus
Database: Enrichr library Aging Perturbations from GEO
Study: GSE14505
Set type: genes differentially expressed between older and younger samples
Resource: http://www.ncbi.nlm.nih.gov/geo/

Up-regulated or higher (330):
A2m, Aadat, Abca8a, Acer2, Acrv1, Adamts1, Adgrg2, Adpgk, Aebp1, Ahsg, Akr7a3, Alas2, Angpt1, Anxa8, Ap1s2, Apod, Aqp8, Arl11, Aspg, Ass1, Atp6ap1l, Aurka, Avp, Bace1, Bace2,
Bid, Birc7, Blnk, Bmp7, C3, C4a, Cacng4, Calb2, Camk1g, Camk2d, Ca14, Ccdc134, Ccdc68, Ccr4, Cd302, Cd44, Cd53, Cdh1, Cdh17, Cdh23, Cdkn1c, Celsr1, Cercam, Cfap144, Cfd,
Cfhr1, Cgn, Chrnb3, Chst8, Clca4, Cldn4, Clec10a, Clec7a, Cln5, Cmtm7, Cndp1, Col16a1, Col5a2, Colec12, Copz2, Cox8b, Cpa2, Cpa6, Cpeb1, Cpne7, Cryab, Cryl1, Csf3r, Csn1s1, Ctsz,
Cubn, Cyb5r2, Cybrd1, Cyp26a1, Cyp2a3, Cyp2c13, Cyp2j10, Cyp3a9, Cyth1, Dlk1, Dmkn, Doc2g, Dpyd, Drd5, Dscc1, Dsg2, Dsn1, Dusp10, Eci3, Edn1, Elmo1, Epcam, Ephx1, Erbb3, Ermn,
Evi2a, Exoc8, F10, F12, Fah, Fam169a, Fcgr2b, Fcrl2, Fgf9, Fgl2, Fmo2, Fmo5, Frzb, Fut1, Fxyd3, Gaa, Gadd45b, Galc, Galnt6, Gcat, Gfap, Gipr, Gjb1, Gpatch2l, Gpnmb,
Gpsm3, Gpx2, Grem1, Grhpr, Gsn, Gzmk, Hils1, HBA1, Hbb-b1, Hhatl, Hjurp, Hpd, Hsd17b14, Htr2c, Htr5b, Irak3, Itgb2, Itgb4, Klk6, Krt23, Laptm4b, Ldhd, Lgals12, Lgals4, Lilrb3,
Lingo4, Lipc, Hbbl1, Ano2, Card11, LOC100363783, Cntnap2, LOC100365118, LOC100912446, Hba-a3, Spin2b, LOC501476, Rhou, LOC683463, Akap19, LOC688560, Tmem215, LOC691653, Lsmem2, Lta, Ly96, Mab21l1, Mad2l1, Mag, Mall,
Map7, Mapk8ip3, Matn1, Me3, Megf10, Metrnl, Mfsd2a, Mgst1, Mgst2, Mitf, Mroh7, Ms4a6bl1, Mslnl, Mt2, Mtbp, Mtm1, Myh14, Myom2, Myzap, Ncan, Ncapg2, Nefh, Nefm, Nek6, Neu3,
Nif3l1, Ninj2, Nkx3-1, Npc2, Npl, Nrip3, Nt5e, Nts, Ntsr1, Or1n1, Otulinl, Parpbp, Patj, Pbld1, Pbx3, Pcdhb21, Pcdhb6, Pcsk6, Pde8a, Pdzrn4, Pecr, Penk, Pgm3, Pgr, Piwil2,
Pkmyt1, Pkp2, Pla2g3, Pld4, Plin4, Plpp2, Pls1, Plvap, Pmel, Ppp1r1c, Prf1, Prkca, Prph, Prr15, Prr5l, Ptgds, Pwwp2b, Qdpr, Qprt, Rab27a, Rab3c, Rab3il1, Rac2, Rbm47, Rd3l,
Reln, Rerg, Resp18, Rfx2, Ecrg4, 1700009N14Rikl, Jhy, Lypd10, Rhbdf2, Ripply3, RT1-Da, S100a3, S100a6, S100a9, S1pr5, Scn10a, Scn4b, Sema3b, Serpina1, Serping1, Sgk1, Sh3tc1, Si, Skap1, Skap2,
Sla, Slc16a6, Slc17a6, Slc1a5, Slc22a4, Slc66a3, Slc9a3, Slfn9, Smoc1, Spint1, Spn, Sqor, Srpx2, St6galnac3, St8sia1, Stx11, Tafa4, Tbc1d10c, Tcf19, Tchh, Tekt5, Tex15, Tf, Tfpi2, Tgfa,
Tgfb3, Tgfbi, Tmem116, Tmem63a, Tmem98, Tmod1, Tmt1a, Tnfrsf9, Tnnt2, Tpd52l1, Tppp3, Tradd, Trem2, Trhr, Trim34, Trim54, Tspan4, Ttc39a, Ttn, Tuba8, Tulp4, Tyrobp, Unc13c, Usp54, Vegfd,
Vsig10, Wfs1, ZFP446-PS1, Zfp521, Zfp772

Down-regulated or lower (269):
Abcc9, Acap2, Ace2, Acta2, Acyp2, Adarb2, Adcyap1, Ahsp, Akr1c8, Angptl4, Ankrd23, Arc, Arhgap31, Arsk, Asb9, Ascc1, Aspm, Atp13a5, Bcl2l15, Bgn, Bhlhe22, Bltp3a, Boc, Btg2, C5ar1,
Cbln2, Ccdc80, Ccr5, Cd209f, Cd93, Cdk1, Ceacam1, Chat, Chodl, Cidec, Ckm, Cks2, Clec2l, Clic3, Cmtm4, Col11a1, Col1a1, Col1a2, Col24a1, Col3a1, Col4a2, Col4a5, Col5a3, Col9a1, Cox6a2,
Cpxm1, Crh, Crxos1, Cryaa, Csrp2, Cthrc1, Ctsql2, Cttnbp2, Cxxc4, Cybb, Cyp11b1, Cyp11b2, Cys1, Dab2, DDIT4L2, Dmgdh, Dpp4, Dram1, Drgx, Dtx4, Egr1, Egr2, Egr4, Elk1, Emid1,
Ets1, Etv5, Eva1b, F2r, Fabp4, Fap, Fbp1, Fbxl22, Fcgbpl1, Fezf2, Fmo1, Fos, Fosb, Foxp2, Foxr1, Fstl5, Fzd6, Gabra6, Gadd45g, Gdf10, Gem, Gfra3, Gimap5, Gjc1, Gkn2,
Gnb4, Gper1, Gpr85, Gtf3c3, Hey2, Hmcn1, Homer1, Hrk, Hspb3, Hspb9, Id2, Ier5l, Il16, Inhbb, Itga5, Kank3, Kcnk9, Kcns1, Kcnv1, Kdm6a, Khdrbs2, Klhl25, Klk1, Kng1, Lamp5,
Lat, Ldb2, Lims1, Lims2, C8h11orf87, LOC100360174, LOC102551114, LOC100910359, LOC100911285, LOC100912470, LOC366772, Depp1, Mgam, LOC682708, Them7, Lrrc17, Lrrc4c, Ltbp1, Lum, Marchf11, Mb, Mdfic, Mef2c, Meis2,
Mex3b, Mfap4, Mmp14, Mmp17, Mmp9, Mns1, Mst1, Mt4, Mtmr11, Muc17, Mustn1, Nectin3, Nos1ap, Nos3, Nptx1, Npy1r, Nr1i3, Nr4a1, Nrgn, Nsd2, Nxph3, Olfm3, Olfml2a, Opn3, P2ry14,
P3h3, Pard6g, Pcdh10, Pcdh17, Pcdh18, Pcdh19, Pcolce, Pcp2, Pde7b, Plcb4, Plin5, Pnlip, Postn, Ppic, Ppp1r14c, Prpf38a, Prss46, Ptgdr2, Ptgs2, Pth1r, Ptk7, Ptrh1, Qki, Rapgef4, Rasa2,
Rasl11b, Rbfox2, Rec114, Kiaa1671, Vps51, Lbhd2, Frey1, Rhobtb1, Rhpn2, Riiad1, Rnf152, Robo3, Rprm, Rrm2, Rhoal1, S100a10, Sag, Sema3a, Sema3c, Serpina11, Sfrp2, Siglecf, Slc22a3, Slc4a11, Slc5a7,
Slc6a20a, Slco1c1, Smim23, Sncaip, Sowahc, Sox11, Sox7, Spag11b, Spata13, Sphkap, Srd5a2, Ston2, Stx1a, Sulf1, Sult1c3, Tacr3, Tagln2, Tcerg1l, Tcf7, Tcfl5, Tek, Tgfb1, Tgfbr2, Thsd7b, Tie1,
Tmem196, Tmem252, Traf2, Trim66, Trpm4, Tsga13, Tut4, Ube2t, Ubn2, Usp43, Vip, Vom1r97, Vtn, Whrn, Wwc1, Zbtb49, Zc3h10, Zdhhc20, ZFP961, Zfpm2
